Organism: Mus musculus (genes given as human orthologs)
Source: ChEA3 benchmark signatures
Content: genes that go up after a single transcription factor is knocked out, knocked down or overexpressed (GEO study)

Genes (299):
PIK3CB, CAT, DARS2, WFDC12, EEF1G, PF4, ESCO2, RAC2, ANXA1, ORAI1, EOMES, VDAC3, RRM1, SKAP2, SLC6A13, GASK1B, FFAR2, GP5, RBM43, PAICS, CLEC4D, EEF2, MAGEE1, H2AC7, HSD17B10,
DLG3, CTSD, CCT7, IDH1, PPID, WTIP, SGK1, PSENEN, CENPH, NCKAP1, TTLL12, LRRC4, SUCNR1, BEX3, GRP, H2AC20, MAD2L1, S100A9, EPDR1, F13A1, MTREX, PRMT1, TMEM176B, SYN2, SEC13,
ARL8B, MMP12, RAB11FIP5, LSM10, TFG, CDCA7, MEIS2, CDC20, LSP1, PLRG1, CYRIA, GDF15, HMGN3, SLC20A2, APOE, LMNB1, ADGRE5, SH3BGRL, PRC1, SEL1L3, ADAM17, RPL13A, EDNRA, IL18R1, POLN,
FAM3C, DDX25, SPPL2B, CD300LB, TEK, PLA2G7, ARL11, UBE2C, RAB2A, ATP5MC2, S100A8, NRGN, FLNB, BCAR3, SLC6A12, ETFB, AURKA, ATP8B1, LST1, ADRB2, TNF, XPR1, SOD2, RPS5, FAM221A,
GUSB, SIAH2, SLC19A2, PCBP1, TUBGCP2, CKAP2L, HSD11B1, CDCA3, PCBP2, ITPR1, INKA1, ARL2, SRM, TWIST2, CTSS, TSPAN32, ANXA3, C2, PYCR3, EGR2, ADK, RBKS, ADSS2, EBI3, NANS,
KHSRP, RBM38, PSMD14, ATP6V1E1, CD74, OAT, DDC, GPRASP3, SEC23B, IL1B, TRPC6, PDZK1IP1, VEGFB, ITGB2, PLAU, CCL7, CPB1, ACKR1, CDCA2, UCHL3, MTHFD2, SDSL, LPL, TMEM11, FOSB,
PSMD8, CDR2, COXFA4, ARHGAP45, MID1IP1, DUSP2, GALNT3, NMB, KIF2C, RAPSN, TGFBI, SPINK2, LGALS3BP, NGFR, RPIA, ELOVL1, AARD, MRPL17, LGALS1, ATG16L1, SEC11A, EHD4, RFC5, CCR5, HMGN1,
GMPR, TWF2, PPIF, TOP2A, CCNB1, TM9SF3, ASPM, DAP, PHLDA1, KIF22, ECI1, CHST11, UNC13B, UAP1, GLRX5, ST3GAL1, TMEM263, OTUD6B, HDC, PPP2R1A, FNDC4, ENC1, ARL5A, GLTP, DOK2,
NRP1, TPSAB1, HIRIP3, TLR2, CCL1, PRG2, TUBB4B, KPNA2, KRT86, H2AC11, CISD1, TMEM14C, TFB2M, CUL7, SPCS3, RETREG1, ST3GAL5, PLK1, PDE8A, MRPS30, SERP1, TSEN15, MSMO1, SMARCA1, NFE2,
HTATSF1, NRN1, PRTN3, ANP32E, ERH, CHAF1B, CCDC126, TAGLN3, IQSEC3, AMIGO3, NT5C3A, UBA2, RUNX1T1, PTGS1, SMPDL3A, GPX3, GHITM, AHSA1, ARMCX2, MKX, SPINK4, FKBP9, SLC2A1, TPX2, HMOX2,
PIP5K1B, PCNA, SPP1, ANXA2, CMTM7, GLIPR2, PSAP, TMEM86A, RAMP1, DYNLL1, NIPA1, ATP13A2, TFRC, PBK, ABCE1, ACAT2, HTR1B, DCAKD, CHST8, SLPI, CNTNAP2, SUGP2, P2RX1, SORT1, SEC14L2,
ZFPM1, TGM2, CD81, NUP93, LAMP1, SRSF9, A4GALT, TRIB2, YWHAQ, RBP1, ARHGEF39, CUL4B, GRTP1, BZW2, UBL7, CENPA, GPX1, ATP6V1B2, COX7A2L, PRIM1, NR2F6, HGF, SCAND1, SORD

Experiment: AHR MUT MOUSE GSE44715 CREEDSID GENE 1467 UP
